Organism: Homo sapiens
Source: Enrichr library L1000 Kinase and GPCR Perturbations
Set type: genes differentially expressed after knockdown, knockout, mutation or overexpression of the named gene
Resource: https://clue.io/

Up-regulated or higher (300):
LCOR, ADCY10, GPR85, ACVRL1, PCDHGA1, PRY, KCNAB3, LRAT, PRR34, PAIP1, KRT33B, ZNF197, GJA5, CYP2U1, MAGOH2P, PIWIL2, APOL5, MYL4, AP4E1, KXD1, CFAP74, XYLT2, SCAMP5, LOC100131532, EPB41,
GRIA4, CTC1, SLC39A2, SIX5, H2AP, ST3GAL2, SUPT16H, INE1, RPL8, ZNF154, NSUN7, PRAMEF12, CACNA2D1, FAM76A, CCDC9, SIRT6, NDRG2, XKR8, PRRG3, GRIA3, ODF1, SLC25A6, CYP3A4, OSBPL7, PCYT1B,
KRTAP5-8, SIRT3, NRG2, ZNF355P, ATG10, HLA-F-AS1, OR10J1, GJC2, PROP1, RBPJL, DRICH1, NPY4R, DENND6B, ESRRB, ADAMTS9, ZIC4, AKAP4, BTRC, NRIP2, OCLM, ATPAF2, ADRA1A, INO80D, FSCN3, URB1,
APEX2, GALR1, CRHR2, AMELY, KANSL3, ZNF280B, DIPK2B, SP3P, CNR1, DCLK2, RGSL1, DRD2, ZNF507, NEUROD4, KCNA1, PDE7B, FBXW2, CYLC1, KRT33A, COX6C, GPR6, DENND5B, TNR, ST8SIA3, ZFR2,
TTI1, ARHGEF15, IFNA7, HNF4A, GNAT2, SVEP1, GPR50, LINC00574, CLOCK, DIAPH2-AS1, NTRK3, RPGRIP1, FOXP3, OR12D3, RPL35A, GRM6, TRPM3, PAPOLB, RNF17, OR1F1, CHRND, IMPG1, CNTN6, KIAA0509, CHAT,
OGG1, DOHH, G6PC2, NDUFAF7, OR7E156P, NOX3, PAPPA2, KIAA1654, SEMG1, MT4, MTNR1B, SCUBE3, MCM3AP, PSORS1C1, RCVRN, RPL24, SLC49A3, RPL7, ZNF221, LAMC3, SIGLEC6, KCNB2, HCN4, SIGLEC8, GLYAT,
HEXA-AS1, GRIN2B, NR5A1, LINC00837, PDE6B, KRT35, TRAV8-3, CYTH3, SCN8A, TREML2, CEP164, DCC, PVT1, SSTR4, SCNN1G, GRK4, ZNF460, RBMY2FP, IFNA2, ANK2, ZNF79, DKFZP434A062, CRHR1, AKAP3, KCNJ5,
GPR21, FGF22, KEAP1, GRM7, PKD2L2, CAV3, NOS1, IFNA10, ADRA1B, ADAM18, CHRNG, ADAM22, GRIK1, PRDM16, RPS3A, KCNJ9, ASCL3, NFS1, CPSF4, PMFBP1, TRPC7, PTTG2, ATP5PD, IFNA6, KLF15,
HMGXB3, WIPF2, MFAP3L, ACRV1, FLJ11292, SEPTIN4, TBL1Y, FDPS, PRLR, TSBP1, MPIG6B, ZNF81, PRAMEF10, DYM, KCNJ6, NDOR1, NCKIPSD, UBE2D4, ZNF839, NOVA2, PIK3R5, CER1, KCNH1, HR44, ASAP3,
CNTN5, DMRT1, FSTL4, SHPK, GSTT4, DNAH2, KMT2D, RPS14, KCNMB4, SEMG2, POU6F1, EGFR, IFNA16, RPS17, MAML3, TSPAN9, LRRN2, AFF3, ACSL6, PGLYRP4, TEC, PSG11, TCP10L, CHRNA6, CST8,
CCIN, NCR2, IFNA1, RGS6, ZNF44, SEMA6B, SYT12, SLC22A14, FSHR, HLA-DRB6, CETN1, USH2A, KCNV2, SUMO4, EPB41L5, LINC01558, DOK3, OMP, COX10, DTNB, KCNH6, ZC3H7B, TAS2R4, OR2C1, MS4A5,
PDE12, GJA9, ELP6, RORB, PLAA, MROH7, FRMD8, SLC22A11, COL19A1, PPBPP2, ZNF471, IL21, LRRC40, SSUH2, TEX14, PLSCR2, KCNK2, RPL3, LINC00588, USP53, KIAA0319, CDKL5, DNAH17, OR2S2, HECW1

Down-regulated or lower (300):
ABCD1, ACTG1, ADAM3A, ADAMTS20, ADGB, ADRB1, ADRB3, AGBL2, AKIRIN2-AS1, ALLC, ALOX15, ANKRD36BP2, ANKRD40CL, ARMC9, ASB7, ASS1, ATF2, ATF7, ATP11A, AVP, B3GALT1, B3GNT1, BAG4, BCL2L11, BFSP1,
BMP3, BMP8A, BRD7P3, C22orf46P, C3orf18, CABP2, CABP5, CACNA1C, CARF, CASP10, CASS4, CATSPERB, CBL, CCAR2, CCDC144A, CCDC186, CCL11, CCNT2, CCSER2, CD28, CD3G, CDC40, CDH20, CEP170B, CEP41,
CFAP43, CFAP68, CLCA3P, CLTB, CNDP2, CNTNAP2, COPS2, COPS5, COX4I1, CPLX2, CREBBP, CROCC, CRYGD, CTAGE11P, CXCR3, CXCR6, CYP2A7P1, CYP2F1, DCUN1D2, DMC1, DMP1, DOK2, DUOX1, DUX1, ECEL1,
EFNA2, EIF4G3, EPS8L1, ESPN, ESR2, ESRRA, EXOC6B, EXOSC1, F2RL3, FABP2, FASTKD2, FAU, FBXL8, FBXO22, FBXW10B, FCGR1A, FGF18, FOXB1, FOXD3, GABPA, GALK2, GCGR, GFM1, GHSR, GJA8,
GNRHR, GPATCH1, GPD2, GPI, GPR161, GPR25, GPR63, GTPBP1, H2BC11, H2BC13, H4C8, HCFC2, HDAC4, HERC4, HMHB1, HNF4G, HNRNPA1, HOXA6, HOXA7, HOXB6, HOXB9, HOXD13, HPSE2, HS3ST3B1, HSPA1L,
HUNK, HYDIN, IFT54, IGH, IL17A, IL26, IMPG2, ING1, INVS, IQSEC3, IRS4, ITGB3, KIF24, KPNA5, KRTAP9-9, LAMA4, LAMB4, LBX1, LGALS13, LILRA1, LILRA5, LILRB3, LINC01587, LINS1, LMF2,
LOC100129648, LOC100130331, LOC100505960, LOC145678, LRIT1, LSR, LTBP4, LY6G6E, LZTR1, MAGEA10, MAGEB3, MAGEC2, MAN1A2, MAPRE3, MARK2, MBOAT7, MCF2L-AS1, MIR622, MLL4, MLNR, MNX1, MORC1, MOS, MROH9, MVB12B,
NIN, NIPAL3, NKX3-2, NME8, NPAS1, NPHP4, NRP2, NUBP1, NUP205, NUP88, NXF2, NXPH4, OR1A1, OR1F2P, OR3A2, OR7E19P, OTOF, PABPC1, PARP11, PCDHA2, PCDHB8, PCSK6, PDE3B, PDHX, PEX16,
PHAF1, PICALM, PIK3R4, PKNOX1, PLAAT2, PMCHL1, PNLIPRP2, POU4F2, PPFIA3, PPIA, PPP1R37, PPP2R5E, PRDM13, PRDM5, PRMT8, RAB21, RAB9BP1, RABL6, RAG2, RBM34, REG1CP, RFX3, RHO, RPL10A, RPL12,
RPL13A, RPL28, RPS16, RPS7, RRH, SBF1, SBNO1, SCAND2P, SDHB, SEMA6C, SGCD, SLC18A1, SLC19A4P, SLC30A5, SLC35A1, SLC35F5, SLC66A1, SLC67A2, SLIT1, SNAPC2, SNX29P2, SOX14, SOX30, SP1, SSX7,
STRN3, STX2, SVIL, TAAR3P, TAS2R8, TBC1D2, TBX1, TBX5, TEF, TIAL1, TIGD6, TNFRSF4, TRIM23, TRIM48, TRMT44, TRNAU1AP, TSPY1, TTC22, TTTY2, TUBA8, TUBGCP2, TULP1, TXLNG, USP22, USP49,
VENTXP1, VHL, WNT8B, XIAP, XIST, ZBTB1, ZBTB25, ZBTB33, ZBTB7B, ZFPL1, ZFYVE16, ZMYM5, ZNF141, ZNF157, ZNF234, ZNF276, ZNF324B, ZNF384, ZNF41, ZNF518A, ZNF613, ZNF614, ZNF668, ZNF749, ZNHIT2

Gene set: NEK2 knockdown 96h MCF7
